Gene set: CPC018 SKB 24H-dmeob-10.0
Species: Homo sapiens
Database: Enrichr library LINCS L1000 Chem Pert
Set type: genes differentially expressed after treatment with a drug or compound
Resource: https://clue.io/

Up-regulated or higher (52):
- BRAP (BRCA1 associated protein)
- PAK4 (p21 (RAC1) activated kinase 4)
- ST3GAL6 (ST3 beta-galactoside alpha-2,3-sialyltransferase 6)
- EDN1 (endothelin 1)
- CPNE3 (copine 3)
- NPTN (neuroplastin)
- HFE (homeostatic iron regulator)
- BMAL1 (basic helix-loop-helix ARNT like 1)
- RARB (retinoic acid receptor beta)
- APMAP (adipocyte plasma membrane associated protein)
- PMPCA (peptidase, mitochondrial processing subunit alpha)
- CD28 (CD28 molecule)
- ZNF148 (zinc finger protein 148)
- BAHCC1 (BAH domain and coiled-coil containing 1)
- GET1 (guided entry of tail-anchored proteins factor 1)
- MFSD1 (major facilitator superfamily domain containing 1)
- DUSP7 (dual specificity phosphatase 7)
- NOX4 (NADPH oxidase 4)
- ANGPT2 (angiopoietin 2)
- NR2F6 (nuclear receptor subfamily 2 group F member 6)
- PSTPIP2 (proline-serine-threonine phosphatase interacting protein 2)
- TBX1 (T-box transcription factor 1)
- H2BC21 (H2B clustered histone 21)
- PNLIPRP2 (pancreatic lipase related protein 2 (gene/pseudogene))
- NRG1 (neuregulin 1)
- BMP2K (BMP2 inducible kinase)
- BID (BH3 interacting domain death agonist)
- CDKN1C (cyclin dependent kinase inhibitor 1C)
- AKAP13 (A-kinase anchoring protein 13)
- CALU (calumenin)
- NPBWR2 (neuropeptides B and W receptor 2)
- KNG1 (kininogen 1)
- EPS8 (EGFR pathway substrate 8, signaling adaptor)
- HLF (HLF transcription factor, PAR bZIP family member)
- IL17RC (interleukin 17 receptor C)
- BBS10 (Bardet-Biedl syndrome 10)
- ALDH3B1 (aldehyde dehydrogenase 3 family member B1)
- DRD1 (dopamine receptor D1)
- BUB1 (BUB1 mitotic checkpoint serine/threonine kinase)
- NFX1 (nuclear transcription factor, X-box binding 1)
- BBS4 (Bardet-Biedl syndrome 4)
- RAB3GAP2 (RAB3 GTPase activating non-catalytic protein subunit 2)
- ZNF10 (zinc finger protein 10)
- HLA-DRA (major histocompatibility complex, class II, DR alpha)
- ECEL1 (endothelin converting enzyme like 1)
- ABHD2 (abhydrolase domain containing 2, acylglycerol lipase)
- TRIO (trio Rho guanine nucleotide exchange factor)
- ITGB3 (integrin subunit beta 3)
- TASL (TLR adaptor interacting with endolysosomal SLC15A4)
- TNFRSF25 (TNF receptor superfamily member 25)
- CDC14B (cell division cycle 14B)
- DPY19L1 (dpy-19 like C-mannosyltransferase 1)

Down-regulated or lower (79):
- WSB1 (WD repeat and SOCS box containing 1)
- PSG3 (pregnancy specific beta-1-glycoprotein 3)
- CRCT1 (cysteine rich C-terminal 1)
- GATA3 (GATA binding protein 3)
- ASCC3 (activating signal cointegrator 1 complex subunit 3)
- VEGFA (vascular endothelial growth factor A)
- H3C11 (H3 clustered histone 11)
- POU4F2 (POU class 4 homeobox 2)
- ACYP2 (acylphosphatase 2)
- FAT2 (FAT atypical cadherin 2)
- CD80 (CD80 molecule)
- ACAA2 (acetyl-CoA acyltransferase 2)
- ITPK1 (inositol-tetrakisphosphate 1-kinase)
- TADA3 (transcriptional adaptor 3)
- KLHL21 (kelch like family member 21)
- FCER1G (Fc epsilon receptor Ig)
- SLC38A6 (solute carrier family 38 member 6)
- HSPH1 (heat shock protein family H (Hsp110) member 1)
- AMPD3 (adenosine monophosphate deaminase 3)
- AGL (amylo-alpha-1,6-glucosidase and 4-alpha-glucanotransferase)
- ARHGEF2 (Rho/Rac guanine nucleotide exchange factor 2)
- CYP2E1 (cytochrome P450 family 2 subfamily E member 1)
- CHST3 (carbohydrate sulfotransferase 3)
- E2F1 (E2F transcription factor 1)
- COPZ1 (coat protein complex I subunit zeta 1)
- NOX1 (NADPH oxidase 1)
- PLXNB1 (plexin B1)
- APOBEC1 (apolipoprotein B mRNA editing enzyme catalytic subunit 1)
- CTBS (chitobiase)
- APOF (apolipoprotein F)
- BECN1 (beclin 1)
- ASPH (aspartate beta-hydroxylase)
- MAGOHB (mago homolog B, exon junction complex subunit)
- IL17RC (interleukin 17 receptor C)
- ZNF821 (zinc finger protein 821)
- EIF1 (eukaryotic translation initiation factor 1)
- LINC00574 (long independently transcribed non-coding RNA 574)
- ING1 (inhibitor of growth family member 1)
- CARTPT (CART prepropeptide)
- CYLD (CYLD lysine 63 deubiquitinase)
- CD33 (CD33 molecule)
- BGN (biglycan)
- LAMP5 (lysosome associated membrane protein 5)
- ESRRA (estrogen related receptor alpha)
- EPB41L2 (erythrocyte membrane protein band 4.1 like 2)
- KIAA0509
- SPINK2 (serine peptidase inhibitor Kazal type 2)
- ATP2B2 (ATPase plasma membrane Ca2+ transporting 2)
- SPDL1 (spindle apparatus coiled-coil protein 1)
- NREP (neuronal regeneration related protein)
- CDV3 (CDV3 homolog)
- DMPK (DM1 protein kinase)
- IGHM (immunoglobulin heavy constant mu)
- CMPK1 (cytidine/uridine monophosphate kinase 1)
- NRIP1 (nuclear receptor interacting protein 1)
- OGFRL1 (opioid growth factor receptor like 1)
- RB1 (RB transcriptional corepressor 1)
- ERBB2 (erb-b2 receptor tyrosine kinase 2)
- FKBP1A (FKBP prolyl isomerase 1A)
- INF2 (inverted formin 2)
- C2 (complement C2)
- PRX (periaxin)
- RFC2 (replication factor C subunit 2)
- TP53BP2 (tumor protein p53 binding protein 2)
- SMARCD2 (SWI/SNF related BAF chromatin remodeling complex subunit D2)
- BEX4 (brain expressed X-linked 4)
- ABI2 (abl interactor 2)
- DPF2 (double PHD fingers 2)
- DNAH17 (dynein axonemal heavy chain 17)
- AARS1 (alanyl-tRNA synthetase 1)
- CPNE3 (copine 3)
- CXCR5 (C-X-C motif chemokine receptor 5)
- HADHB (hydroxyacyl-CoA dehydrogenase trifunctional multienzyme complex subunit beta)
- STEAP1B (STEAP family member 1B)
- ANKRA2 (ankyrin repeat family A member 2)
- SERPINB3 (serpin family B member 3)
- BSPRY (B-box and SPRY domain containing)
- KXD1 (KxDL motif containing 1)
- CASP1 (caspase 1)
